Set: Ertugliflozin
Species: Homo sapiens
Database: Enrichr library LINCS L1000 Chem Pert Consensus Sigs
Set type: genes differentially expressed after treatment with a drug or compound
Resource: https://maayanlab.cloud/sigcom-lincs/#/Download

Up-regulated or higher (249):
MX2, RFTN1, VEGFC, DSE, KIT, JMJD6, TFPI2, MET, RNF139, SS18L2, CYB561, NVL, APOD, SCGB1D2, COL2A1, EPHB2, SNAP25, LMO2, PPA2, SEMA3C, ACKR1, LSM5, AREG, TSC22D1, ADH1B,
PIK3C2B, CCDC92, SLC75A1, ADAMTS5, ESR1, MT1M, S100A4, TMEM14B, NMNAT2, NMU, MBOAT7, SFRP4, INSIG1, SLC12A8, CDH11, CEMIP, TOB1, MPZL1, GADD45A, COL1A1, SMNDC1, ELN, FABP4, BAD, IFT81,
PTPRN2, EHF, BMP7, CHRDL1, APOC1, ATXN2, MED13L, CCNG2, SLC43A3, ZMIZ1, TGFBR3, MRPL9, UCP2, SOCS3, KANK1, IRS1, ZFPM2, TPSAB1, NXF1, IL6, THAP10, PRDX3, MAD2L1, SPRED2, BCAS2,
TBC1D31, EMP1, ATP1A2, EFHD2, TLE2, SFRP1, MANSC1, PTN, ACSL3, FBLN1, JAG1, PFKM, CA12, MT1X, DUSP2, P2RX5, TMEM267, MT1E, TXLNA, RRAGA, SRPX, IKBKE, CD36, TSPAN13, GAS1,
CD58, VTCN1, ZNF423, SLC26A2, KANSL2, FADS3, MXRA8, PTK2B, APOE, ID1, CXCL12, SLC38A2, CDS1, CST3, TNK2, NSDHL, GSTP1, NDRG2, PTP4A3, ETS2, ZNF444, MYB, ITGB1BP1, LSS, MT1F,
SCPEP1, RRS1, SECTM1, TASP1, FAM117A, CHI3L1, PMP22, ABHD6, KLHL21, FAP, AQP1, SCG5, MAP7, DCN, ARID5B, TFRC, CHIC2, POSTN, ZHX2, MAFB, DHCR24, PSPH, MED21, PBK, TWIST1,
NR1D2, IGFBP6, CHGB, TXNDC9, MYBL1, CRLF1, RPAP3, KCTD12, CFB, VEZF1, USP22, CPB1, GTF2A2, C2CD5, MDFIC, SESN1, GTPBP8, IRX5, LDOC1, POLB, AKR1C1, PLXNA1, RNASE2, SPRY1, PGGHG,
ADCY1, SLC1A3, CTBP2, GASK1B, ATF1, ADIPOQ, CRYAB, NAA40, IER5, CRK, TXNIP, NAMPT, SQLE, SFPQ, PDCD4, LIPA, EFNB2, MUC4, SLC19A2, GREM1, ZNF331, CAPN1, COL3A1, TCN1, LYN,
FBXL14, REV1, USP6NL, VANGL1, IDI1, CD164, KCNN2, LOX, PDGFRL, SLC35A3, SCAF11, SORBS2, EXPH5, ZBTB10, LUM, ST3GAL5, IPO13, USP33, AZGP1, TPSB2, SCNN1A, TOX3, ITGBL1, PDGFD, GNA15,
TMEM165, PTS, PIP, BAMBI, PRRX1, MSLN, SLC38A1, PCLAF, ECT2, KRT15, CXCL14, STX4, ABCC5, FBLN2, MAP2K1, DCPH1, NOTCH1, NAT1, PTMS, ARC, PVALB, ATP5ME, GOLPH3L, CDC42

Down-regulated or lower (246):
RIMBP2, SULT1C2, PSMD10, GLO1, ALDH1A2, ALOX5, ACTG2, FRY, HIRIP3, DEFB1, HUWE1, SPINT2, PAPSS2, EIF2S3, LAMC1, FOXF1, LOXL2, GPI, GALNT1, TUBB, CRELD2, SELENOP, PSAT1, CD69, PXDN,
RBP1, GZMH, F2RL1, SERPINB9, DPYSL3, MSH6, WWTR1, FOSL1, SERPINB6, BDH2, KRT23, CLIC4, RALA, MACF1, IFI16, ACTC1, TSPAN8, ARG1, ANK3, HAL, IFI27, TPD52, CPA3, SPART, DUSP3,
CDK14, PYCR1, DCXR, EIF5A, IL32, GLG1, CYP1A1, CYB5R2, EGR2, ALDOB, PALLD, DCHS1, SLPI, DERA, HLA-DRA, WIPF2, CES1, PEBP1, PPIB, HLA-A, TACSTD2, RARRES2, TTC19, GATM, TENT4A,
TTLL4, WDR1, PRKCA, MVP, HSD17B8, RPS5, ANXA3, IL2RG, DIP2C, LYPD3, GPR37, CLDN10, CSGALNACT1, DYNC1H1, CCL4, A2M, PCK1, TMEM176A, COL18A1, MAOB, COLEC11, CYP27A1, TGFA, AKAP12, CTNNAL1,
MYLK, MMP10, CORO1A, SERPINE2, FAH, CAMK2N1, PLEKHA1, CKAP4, TMEM45A, DDAH1, CSRP1, PCDH9, CSRP2, FST, RNASET2, KDM3A, UFM1, MMP12, IFI44L, CISH, IFITM1, GCA, ST3GAL6, TNIK, S100A7,
MAP4K4, KIF5C, PI3, PFKP, ACTN1, RCN1, TUBB2A, DSG2, LMO4, NID1, INPP5F, PGD, DEPP1, PPARG, VDAC1, CCNA1, HTRA1, EIF5B, CHODL, TRIM21, PRKCQ, CXCL9, PDIA3, CDO1, DCT,
CADM1, TIE1, RAB32, WFDC1, SHB, TCF21, CEACAM1, NUP133, SLC17A3, CA2, COL9A3, PDE3B, NES, ETS1, S100P, LAMP3, SMAD1, MKNK1, SPRR1B, VWA5A, HLA-DRB1, STOM, FEZ2, VCL, SFN,
ETNPPL, ATXN1, ZNF274, TAF10, GPM6B, AK4, SOX9, HSP90AA1, DDIT4, CHST15, SDF2L1, PLA2G2A, LAPTM4B, ANXA6, IFITM3, SPTBN1, IL1RAP, RAB4A, AKR1B10, CD40, BIN2, GSTZ1, NKG7, GSTM3, KLHL9,
CD74, PBX3, DMD, NRCAM, GANAB, PTPRZ1, ACP6, MYH11, TIMM22, FXYD6, CXADR, PLAAT3, NMI, TYRP1, ITGAV, SSR3, FN1, HEPH, DNMBP, MAN2A1, RRP12, BST2, DLK1, RNF167, CHEK2,
DAD1, KRT2, COL6A1, FAM171A1, COCH, RHOB, ATP11B, PAK1, DYNLT3, CDA, KRT1, QPRT, ISG15, BPGM, CLTB, ALCAM, ST6GAL1, GSTT1, LAMC2, RRAGD, PLCG2
